# Lovastatin-1500 mg/kg in Corn Oil-Rat-Liver-0.25d

Organism: Rattus norvegicus
Source: Enrichr library DrugMatrix
Set type: genes differentially expressed in rat or human cells and tissues after a compound
Resource: https://ntp.niehs.nih.gov/drugmatrix/

Up-regulated or higher (309):
Itih4, Dohh, Stt3b, Rps6, Egfr, Osbpl9, Ndufa3, Zfp354a, Selenop, Ndufb5, C17h6orf62-ps1, Bckdhb, Sod2, Pemt, Glul, Arf4, Csrp1, Tob2, Hadh, Psma6, Esd, Manf, Sult1b1, Acsl1, Npm1,
Csde1, Gsr, Cept1, Eif4e, Cycs, Plg, Eef2, Mrpl27, Arl6ip5, Pxmp4, Cxhxorf38, Fabp7, Slc27a2, Fabp1, Prdx2, Selenow, Thada, Cib1, Cox7b, Apoa5, Rbbp7, Alas2, Pttg1ip, CES5, Rpl23,
Adtrp, Slc6a13, Cyp17a1, Sult2a1, Xylb, Palm2akap2, Mal2, Lcat, Lsm5, C4bpb, Ndfip1, Sod1, Canx, Chka, Ppif, Slc38a2, Crem, Klf9, Psmd6, Cebpa, Pcyt2, Nedd4, LOC685548, Mgmt, RGD1564906,
Tmed2, Socs2, Ndufb10, Ldlr, Immt, Retsat, Cpt2, Rps19, Ankrd13c, Cdc42, Serpina3c, Trak1, Tat, Insig2, Cd14, Tsc22d3, Urah, Acadl, Mpnd, Aspg, Serpina3n, Fam98a, Ywhah, Srd5a1, Cela1,
Gck, Ifrd1, Acads, Slc25a25, Hspa8, Il6st, Ninj1, Cd63, Hp, Itih3, Slc25a30, Pigr, Rps8, Atp5po, Gspt1, Macroh2a1, Cyb5a, Nek7, Bcap31, Smim14, Vmp1, Clk4, Calm2, Serpina10, Hbp1,
Orm1, Sdcbp, Havcr1, Pkdcc, Rnf139, Hmgcr, Cyp2c6, Cp, HSD3B, Msmo1, Slc2a2, Cldn3, Ctsc, Pacc1, H1f0, Eif4e2, Ndufa5, Fmo3, Sult1e1, Acadm, Atp5pb, Atp5mf, Iars1, Wbp2, Cstb,
Rdh11, Psmc2, Acox1, Ldhal1, Rbis, C1qb, Sptbn1, Clec4f, Otc, Rnls, Apoc1, Pnrc1, Amacr, Acaa1b, Acsl4, Ccl6, Cdkn1a, Pdia3, Hmgcs1, Ei24, Pck1, Babam2, Nudt4, Tram1, Hacd2,
Eif4a1, Tcp1, Rnasek, Slc16a1, Lamtor2, Avpr1a, Cfl1, Mvd, Mtarc2, C1h11orf58, Pgcka1, Cyp3a23-3a1, Hdip1, Sub1, Snrnp25, Acaa2, Rps10, Plac8, Rnase4, Psmg1, G6pc1, Gckr, Apcs, Fcna, Gstm1, Gsta3,
C1qa, Wbp1l, UGT1A6, Ldha, Arfgef1, Atp6v1f, Dynll1, Tmem97, Hspe1, Cd74, Tspan12, Ephx1, Timm23, Golga7, Myh9, Rapgef4, Hao2, Rab11a, Rnaset2, Fbp1, Sar1b, Marchf6, Sec11a, Psma4, Pon2,
Trir, Cdc50a, Cdo1, Uox, Psmc1, Alas1, Vtn, RGD1565157, Herpud1, G0s2, Smim7, Rheb, Cyp2c22, Ppp1r3c, Cavin3, Fetub, Tgoln2, Mlycd, Tfam, Pgrmc2, Slc40a1, Upb1, Nqo1, SULT1C1, Snrpel1,
Sparc, Rpsa, Zfp189, Stard10, Fcgrt, Gda, Nsdhl, Sc5d, Olig1, Acta2, Tpt1, Cox5a, Tpm4, Ybx3, Pgrmc1, Tmbim6, Shmt2, C1qc, Akr1c14, Mfsd2a, Atp5mc1, Dnaja2, Pcbp1, Tsku, Psma5,
RT1-Da, Icam1, Acp2, Tmed9, Col4a1, Nedd8, Dstn, Ppcs, Oaf, Rbm39, Jtb, Cyp51, Larp4b, Ceacam1, RGD1563521, Slc25a20, Fads2, Asgr1, Gdi2, Kynu, Uqcrh, Hmgn1, Xirp1, Idi1, Gjb1,
Hspa5, Tbca, Raly, Slc22a1, Snw1, Comt, Ctss, Chmp5

Down-regulated or lower (291):
Aadac Aadat Abcb11 Abcb6 Abcc6 Abtb2 Acad8 Acadvl Acox2 Acp3 Adh1c Adh4 Adhfe1 Adora3 Adss2 Agxt2 Aif1 Akr1a1 Akr1d1 Alad Alb Aldh3a2 Aldh6a1 Amfr Anapc11
Anapc2 Ang Ankrd46 Aox1 Apoa1 Apoa2 Arg1 Arhgef19 Asgr2 Asic3 Asxl1 Atp5f1c Atp5mc2 Atp6v0b Baat Banf1 Bkgd Bri3 Btf3 Bzw1 C13h1orf115 C18h18orf32 C3 C9 C9h2orf69
Ca3 Capn15 Cdip1 Chst10 Churc1 Cib2 Cideb Cisd1 Cisd3 Clpx Clu Cmbl Cnppd1 Copb2 Cope Cops9 Cpb2 Cpeb4 Cpn1 Ctdsp1 Cth Ctsf Ctsh Cxcl12 Cxxc5
Cyp1a2 Cyp2a2 Cyp2e1 Cyp2f4 Cyp7a1 Cyp8b1 Dapk1 Ddc Degs1 Dhrs1 Dio1 Dmac1 Dnajc3 Dnase1l3 Dnpep Dpp4 Dpys Dus1l Dusp2 Echdc2 Eef1b2 Eif2s2 Eif4g2 Eif5 Enpp3
Erlin1 Faap24 Fads1 Fahd2a Fam120a Fbxw5 Fgb Foxa3 Ftcd Fzd5 Gbe1 Gc Gdf15 Gldc Glod5 Gnmt Grhpr Gstt3 Gucy1b2 Guk1 Haao Hadhb Hal Hmga2 Hnrnpm
Hrg Hsd17b2 Hsd17b6 Hypk Ibsp Inhbe Isca2 Ivd Jade1 Kat2b Katnbl1 Kcna2 Kgd4 Khk Klkb1 Kti12 Lage3 Laptm4b Lgals8 Lias Lman1 LOC679725 Lrp1 Macrod1 Mag
Map2k5 Map4k3 Mat2b Mbl1 Mcee Mgat3 Mgst1 Mif Mmp2 Mpc1 Mrfap1 Mrpl15 Mrpl16 Mrpl28 Mrps5 Msrb1 Mst1 Ndufb11 Ndufs7 Nfe2l2 Nipsnap1 Nlgn2 Nme2 Nme3 Nnt
Nomo1 Nptxr Nrep Numb Optn Os9 Osgin1 P4hb Pabir1 Papss1 Paxx Pbld1 Pccb Pecr Pfdn1 Pgam1 Pgap6 Phb2 Pklr Plbd2 Pld2 Pon1 Popdc2 Ppa1 Ppp4r3a
Prelid1 Prodh2 Prph Prpsap2 Psmb3 Psme4 Ptcd3 Pts Pyroxd2 Qprt Rab17 Rack1 Rarres2 Rbm10 Rbm8a Rbp1 Rexo2 RGD1561181 Rmnd5a Rpl10 Rpl35a Rpl39 Rps15 Rps17 Rps20
Rps3a Rrp7a Rtl8a Sars1 Scn4a Scoc Sdf2l1 Sdhb Sdhd Selenbp1 Selenoh Serp1 Serpina3m Serpind1 Serping1 Serpini2 Sert1 Sf3b2 Slc19a2 Slc22a18 Slc37a4 Slc38a4 Slc39a4 Slco2b1 Slpi
Smad5 Smagp Smpd1 Smpdl3a Spcs3 Stac3 Stap2 Stmp1 Sumo3 Swi5 Sypl1 Tacr1 Taldo1 Tcea3 Timm8a1 Tmed10 Tmem150a Tmem176a Tmem205 Tmem208 Tmem256 Tmub1 Tnf Tprg1l Tpsb2
Trap1 Trnt1 Tsc22d1 Tspan31 Tst Ugdh Ugp2 Use1 Usp3 Vdac3 Vkorc1 Vps51 Wfdc2 Yipf1 Zfp36l1 Zfyve21
